# CPC014 HT29 6H-s1122-10.0

Organism: Homo sapiens
Source: Enrichr library LINCS L1000 Chem Pert
Set type: genes differentially expressed after treatment with a drug or compound
Resource: https://clue.io/

Up-regulated or higher (96):
- ARID5B (AT-rich interaction domain 5B)
- FDFT1 (farnesyl-diphosphate farnesyltransferase 1)
- WFDC8 (WAP four-disulfide core domain 8)
- ATXN10 (ataxin 10)
- KCNQ2 (potassium voltage-gated channel subfamily Q member 2)
- APOE (apolipoprotein E)
- DKFZP434A062 (uncharacterized LOC26102)
- EDEM2 (ER degradation enhancing alpha-mannosidase like protein 2)
- KLK13 (kallikrein related peptidase 13)
- CHRNG (cholinergic receptor nicotinic gamma subunit)
- FOXC2 (forkhead box C2)
- EI24 (EI24 autophagy associated transmembrane protein)
- BCL7C (BAF chromatin remodeling complex subunit BCL7C)
- UBAP2L (ubiquitin associated protein 2 like)
- GFAP (glial fibrillary acidic protein)
- CACNG5 (calcium voltage-gated channel auxiliary subunit gamma 5)
- DCAF11 (DDB1 and CUL4 associated factor 11)
- GRM5 (glutamate metabotropic receptor 5)
- CPD (carboxypeptidase D)
- ADRA2B (adrenoceptor alpha 2B)
- BCL6 (BCL6 transcription repressor)
- KCNAB1 (potassium voltage-gated channel subfamily A regulatory beta subunit 1)
- DECR2 (2,4-dienoyl-CoA reductase 2)
- PROM1 (prominin 1)
- ATF4 (activating transcription factor 4)
- CEP72 (centrosomal protein 72)
- APAF1 (apoptotic peptidase activating factor 1)
- KIT (KIT proto-oncogene, receptor tyrosine kinase)
- KAT8 (lysine acetyltransferase 8)
- SEC63 (SEC63 protein translocation regulator)
- BCKDHB (branched chain keto acid dehydrogenase E1 subunit beta)
- KIF18B (kinesin family member 18B)
- RAP1GAP (RAP1 GTPase activating protein)
- APOA1 (apolipoprotein A1)
- VAV3 (vav guanine nucleotide exchange factor 3)
- RBCK1 (RANBP2-type and C3HC4-type zinc finger containing 1)
- GRK6 (G protein-coupled receptor kinase 6)
- TAF6 (TATA-box binding protein associated factor 6)
- ATXN2L (ataxin 2 like)
- APOBEC3B (apolipoprotein B mRNA editing enzyme catalytic subunit 3B)
- NEU2 (neuraminidase 2)
- AFF1 (ALF transcription elongation factor 1)
- ADCY9 (adenylate cyclase 9)
- CACNG4 (calcium voltage-gated channel auxiliary subunit gamma 4)
- P2RY14 (purinergic receptor P2Y14)
- AKR1A1 (aldo-keto reductase family 1 member A1)
- IDH3A (isocitrate dehydrogenase (NAD(+)) 3 catalytic subunit alpha)
- ADAM28 (ADAM metallopeptidase domain 28)
- IFNGR1 (interferon gamma receptor 1)
- COPZ1 (coat protein complex I subunit zeta 1)
- COX7C (cytochrome c oxidase subunit 7C)
- CAPN9 (calpain 9)
- CYP1A2 (cytochrome P450 family 1 subfamily A member 2)
- CCND2 (cyclin D2)
- IFNW1 (interferon omega 1)
- KIAA0894
- MGRN1 (mahogunin ring finger 1)
- ALPK1 (alpha kinase 1)
- PATJ (PATJ crumbs cell polarity complex component)
- TCF3 (transcription factor 3)
- CA3 (carbonic anhydrase 3)
- ACSF2 (acyl-CoA synthetase family member 2)
- APOBEC3A (apolipoprotein B mRNA editing enzyme catalytic subunit 3A)
- MKKS (MKKS centrosomal shuttling protein)
- ADSL (adenylosuccinate lyase)
- LOXL2 (lysyl oxidase like 2)
- ACAA2 (acetyl-CoA acyltransferase 2)
- BABAM2 (BRISC and BRCA1 A complex member 2)
- IL17RC (interleukin 17 receptor C)
- HSPA1L (heat shock protein family A (Hsp70) member 1 like)
- GOLGA1 (golgin A1)
- DTX2 (deltex E3 ubiquitin ligase 2)
- ATP6V0A1 (ATPase H+ transporting V0 subunit a1)
- IL27RA (interleukin 27 receptor subunit alpha)
- ADCYAP1 (adenylate cyclase activating polypeptide 1)
- ATF5 (activating transcription factor 5)
- DYNC1LI2 (dynein cytoplasmic 1 light intermediate chain 2)
- AKAP10 (A-kinase anchoring protein 10)
- ADH5 (alcohol dehydrogenase 5 (class III), chi polypeptide)
- E2F1 (E2F transcription factor 1)
- CDC14A (cell division cycle 14A)
- DAPK1 (death associated protein kinase 1)
- CCL17 (C-C motif chemokine ligand 17)
- TMEM156 (transmembrane protein 156)
- RAC2 (Rac family small GTPase 2)
- DRD1 (dopamine receptor D1)
- KBTBD11 (kelch repeat and BTB domain containing 11)
- FRMPD1 (FERM and PDZ domain containing 1)
- KIF22 (kinesin family member 22)
- P2RY2 (purinergic receptor P2Y2)
- TCP11L1 (t-complex 11 like 1)
- IDUA (alpha-L-iduronidase)
- CXCR5 (C-X-C motif chemokine receptor 5)
- CD3E (CD3 epsilon subunit of T-cell receptor complex)
- TRIM13 (tripartite motif containing 13)
- PRDM5 (PR/SET domain 5)

Down-regulated or lower (75):
- ABCF1 (ATP binding cassette subfamily F member 1)
- ACAT1 (acetyl-CoA acetyltransferase 1)
- ACRV1 (acrosomal vesicle protein 1)
- ACTL8 (actin like 8)
- ADAMTS2 (ADAM metallopeptidase with thrombospondin type 1 motif 2)
- ADH7 (alcohol dehydrogenase 7 (class IV), mu or sigma polypeptide)
- ANGPTL2 (angiopoietin like 2)
- APOC2 (apolipoprotein C2)
- ATF6 (activating transcription factor 6)
- ATP2B2 (ATPase plasma membrane Ca2+ transporting 2)
- ATP8B4 (ATPase phospholipid transporting 8B4 (putative))
- AURKA (aurora kinase A)
- BABAM2 (BRISC and BRCA1 A complex member 2)
- C22orf31 (chromosome 22 open reading frame 31)
- CCN2 (cellular communication network factor 2)
- CD84 (CD84 molecule)
- CHD9 (chromodomain helicase DNA binding protein 9)
- CHI3L1 (chitinase 3 like 1)
- COL6A1 (collagen type VI alpha 1 chain)
- COX15 (cytochrome c oxidase assembly factor COX15)
- CROCC (ciliary rootlet coiled-coil, rootletin)
- CRYZL1 (crystallin zeta like 1)
- CSNK1G1 (casein kinase 1 gamma 1)
- CYLD (CYLD lysine 63 deubiquitinase)
- DAXX (death domain associated protein)
- DCLK2 (doublecortin like kinase 2)
- DIAPH3 (diaphanous related formin 3)
- DPP6 (dipeptidyl peptidase like 6)
- DSCC1 (DNA replication and sister chromatid cohesion 1)
- EED (embryonic ectoderm development)
- EGFL6 (EGF like domain multiple 6)
- EGFR (epidermal growth factor receptor)
- EPO (erythropoietin)
- EXO5 (exonuclease 5)
- FBP2 (fructose-bisphosphatase 2)
- FKBP4 (FKBP prolyl isomerase 4)
- FOXO1 (forkhead box O1)
- FZD8 (frizzled class receptor 8)
- G3BP1 (G3BP stress granule assembly factor 1)
- GAS2 (growth arrest specific 2)
- GGTLC2 (gamma-glutamyltransferase light chain 2)
- GOLGB1 (golgin B1)
- HEBP1 (heme binding protein 1)
- HGSNAT (heparan-alpha-glucosaminide N-acetyltransferase)
- HLTF (helicase like transcription factor)
- HROB (homologous recombination factor with OB-fold)
- HS3ST1 (heparan sulfate-glucosamine 3-sulfotransferase 1)
- HTATSF1 (HIV-1 Tat specific factor 1)
- IFNA2 (interferon alpha 2)
- INPP1 (inositol polyphosphate-1-phosphatase)
- KHDC4 (KH domain containing 4, pre-mRNA splicing factor)
- KLHL21 (kelch like family member 21)
- LHX1 (LIM homeobox 1)
- LIPA (lipase A, lysosomal acid type)
- LPGAT1 (lysophosphatidylglycerol acyltransferase 1)
- MAPKAPK2 (MAPK activated protein kinase 2)
- MRPL19 (mitochondrial ribosomal protein L19)
- NUSAP1 (nucleolar and spindle associated protein 1)
- P4HTM (prolyl 4-hydroxylase, transmembrane)
- PAK6 (p21 (RAC1) activated kinase 6)
- PCM1 (pericentriolar material 1)
- PIK3R4 (phosphoinositide-3-kinase regulatory subunit 4)
- PRR15L (proline rich 15 like)
- PSMD2 (proteasome 26S subunit ubiquitin receptor, non-ATPase 2)
- RALA (RAS like proto-oncogene A)
- RFX5 (regulatory factor X5)
- SESN1 (sestrin 1)
- SH3BP5 (SH3 domain binding protein 5)
- SLC25A14 (solute carrier family 25 member 14)
- SMNDC1 (survival motor neuron domain containing 1)
- SQOR (sulfide quinone oxidoreductase)
- STAT3 (signal transducer and activator of transcription 3)
- STAT5B (signal transducer and activator of transcription 5B)
- YJU2 (YJU2 splicing factor homolog)
- ZNF586 (zinc finger protein 586)
